CPC006 WSUDLCL2 6H-menadione-10.0
Homo sapiens, Enrichr library LINCS L1000 Chem Pert

Set type: genes differentially expressed after treatment with a drug or compound
Resource: https://clue.io/

Up-regulated or higher (113):
- ABCA6 (ATP binding cassette subfamily A member 6)
- ABHD2 (abhydrolase domain containing 2, acylglycerol lipase)
- ABR (ABR activator of RhoGEF and GTPase)
- ACTL7A (actin like 7A)
- ADAM17 (ADAM metallopeptidase domain 17)
- ADAT1 (adenosine deaminase tRNA specific 1)
- AGTR1 (angiotensin II receptor type 1)
- AGTR2 (angiotensin II receptor type 2)
- ANGPT2 (angiopoietin 2)
- AOX1 (aldehyde oxidase 1)
- APOE (apolipoprotein E)
- ARHGAP33 (Rho GTPase activating protein 33)
- ARHGAP35 (Rho GTPase activating protein 35)
- ASB8 (ankyrin repeat and SOCS box containing 8)
- BCLAF1 (BCL2 associated transcription factor 1)
- BZW1 (basic leucine zipper and W2 domains 1)
- C11orf71 (chromosome 11 open reading frame 71)
- CAP2 (cyclase associated actin cytoskeleton regulatory protein 2)
- CCDC30 (coiled-coil domain containing 30)
- CCDC59 (coiled-coil domain containing 59)
- CCL5 (C-C motif chemokine ligand 5)
- CCND2 (cyclin D2)
- CD44 (CD44 molecule (IN blood group))
- CD80 (CD80 molecule)
- CEP170 (centrosomal protein 170)
- CHAC1 (ChaC glutathione specific gamma-glutamylcyclotransferase 1)
- CLCNKB (chloride voltage-gated channel Kb)
- CMAS (cytidine monophosphate N-acetylneuraminic acid synthetase)
- COMMD8 (COMM domain containing 8)
- COX7C (cytochrome c oxidase subunit 7C)
- CPA2 (carboxypeptidase A2)
- CPOX (coproporphyrinogen oxidase)
- CYP1A2 (cytochrome P450 family 1 subfamily A member 2)
- CYP2A7P1 (cytochrome P450 family 2 subfamily A member 7 pseudogene 1)
- DBH (dopamine beta-hydroxylase)
- DICER1 (dicer 1, ribonuclease III)
- EFHD1 (EF-hand domain family member D1)
- EHMT1 (euchromatic histone lysine methyltransferase 1)
- EN1 (engrailed homeobox 1)
- ERVMER34-1 (endogenous retrovirus group MER34 member 1, envelope)
- G6PC2 (glucose-6-phosphatase catalytic subunit 2)
- GJB3 (gap junction protein beta 3)
- GUF1 (GTP binding elongation factor GUF1)
- GZMK (granzyme K)
- H2BC8 (H2B clustered histone 8)
- HACL2 (2-hydroxyacyl-CoA lyase 2)
- HMGA2 (high mobility group AT-hook 2)
- HOXB8 (homeobox B8)
- HUNK (hormonally up-regulated Neu-associated kinase)
- HUS1 (HUS1 checkpoint clamp component)
- IFNAR1 (interferon alpha and beta receptor subunit 1)
- IL16 (interleukin 16)
- IL17RC (interleukin 17 receptor C)
- IL1RN (interleukin 1 receptor antagonist)
- IL21R (interleukin 21 receptor)
- INO80B (INO80 complex subunit B)
- ISL1 (ISL LIM homeobox 1)
- ITGA1 (integrin subunit alpha 1)
- ITGA10 (integrin subunit alpha 10)
- ITGB4 (integrin subunit beta 4)
- ITM2B (integral membrane protein 2B)
- ITPK1 (inositol-tetrakisphosphate 1-kinase)
- ITPKA (inositol-trisphosphate 3-kinase A)
- JMJD7 (jumonji domain containing 7)
- KDM4C (lysine demethylase 4C)
- KIF18B (kinesin family member 18B)
- KIR3DL1 (killer cell immunoglobulin like receptor, three Ig domains and long cytoplasmic tail 1)
- KLK8 (kallikrein related peptidase 8)
- KRT12 (keratin 12)
- KRT13 (keratin 13)
- KRT18 (keratin 18)
- LAMP5 (lysosome associated membrane protein 5)
- LHX1 (LIM homeobox 1)
- MARS1 (methionyl-tRNA synthetase 1)
- MCOLN1 (mucolipin TRP cation channel 1)
- MPP3 (MAGUK p55 scaffold protein 3)
- MTCL1 (microtubule crosslinking factor 1)
- NASP (nuclear autoantigenic sperm protein)
- NOX4 (NADPH oxidase 4)
- NPAS1 (neuronal PAS domain protein 1)
- NPAS2 (neuronal PAS domain protein 2)
- NPR1 (natriuretic peptide receptor 1)
- NPR2 (natriuretic peptide receptor 2)
- NR0B1 (nuclear receptor subfamily 0 group B member 1)
- NR0B2 (nuclear receptor subfamily 0 group B member 2)
- NR2E3 (nuclear receptor subfamily 2 group E member 3)
- NR3C1 (nuclear receptor subfamily 3 group C member 1)
- OR10J1 (olfactory receptor family 10 subfamily J member 1)
- PPCDC (phosphopantothenoylcysteine decarboxylase)
- PPP1CA (protein phosphatase 1 catalytic subunit alpha)
- PPP3R1 (protein phosphatase 3 regulatory subunit B, alpha)
- PRCP (prolylcarboxypeptidase)
- PRNP (prion protein (Kanno blood group))
- PRR5 (proline rich 5)
- PRSS23 (serine protease 23)
- PVALB (parvalbumin)
- PVR (PVR cell adhesion molecule)
- RAB11FIP2 (RAB11 family interacting protein 2)
- RGS9 (regulator of G protein signaling 9)
- RPS16 (ribosomal protein S16)
- TADA3 (transcriptional adaptor 3)
- TAFAZZIN (tafazzin, phospholipid-lysophospholipid transacylase)
- TBC1D9 (TBC1 domain family member 9)
- TCF3 (transcription factor 3)
- TEX41 (testis expressed 41)
- TJAP1 (tight junction associated protein 1)
- TMEM106C (transmembrane protein 106C)
- TOX4 (TOX high mobility group box family member 4)
- TRAM2 (translocation associated membrane protein 2)
- UCP3 (uncoupling protein 3)
- VAMP3 (vesicle associated membrane protein 3)
- ZNF10 (zinc finger protein 10)
- ZNF132 (zinc finger protein 132)

Down-regulated or lower (63):
ACSL1, ALDH1A3, ANG, ANKRD10, ASGR2, ATP7A, BABAM2, BAD, BCAT1, BRF1, BUB1, CALM1, CAPRIN2, CCDC93, CD46, CD6, CD68, CDK17, CEP83, CFLAR, CYP2A7, CYP2C9, CYP3A43, DAG1, DNAJC9,
EGFR, EHBP1, ELK1, ESRP2, EXOC7, FGFR2, FXR1, GDI2, GDPD5, GFPT1, GOLGA1, GOSR2, GRK5, GTF2H3, GUCY1B1, GUCY1B2, HLA-B, HNRNPL, ILK, LILRB3, LMO4, LYN, NGRN, NIT1, NPEPL1,
PPIG, PPP1R17, RITA1, RLBP1, RNH1, RNPS1, SMARCC1, TFDP1, TNFSF13, TSR3, YJU2, YWHAE, ZNF443
